AB-33-VM36_0.01uM
Homo sapiens, Harmonizome dataset NIBR DRUG-seq U2OS MoA Box Gene Expression Profiles

Dose=0.01uM, Mizoribine, Immunosuppressive targeting ATIC, IMPDH1, IMPDH2, GMPS (Novartis, 104762)

Link: https://pubchem.ncbi.nlm.nih.gov/compound/104762
Set type: drug perturbation
Association: gene-drug perturbation associations by differential expression of gene following drug perturbation
Measurement: gene expression by RNA-seq

Increased expression (3):
PPDPF, RPS11, FEM1C

Decreased expression (1):
PWP1
